MAG
Homo sapiens, Harmonizome dataset LINCS L1000 CMAP CRISPR Knockout Consensus Signatures

myelin associated glycoprotein. The protein encoded by this gene is a type I membrane protein and member of the immunoglobulin superfamily. It is thought to be involved in the process of myelination. It is a lectin that binds to sialylated glycoconjugates and mediates certain myelin-neuron cell-cell interactions. Three alternatively spliced transcripts encoding different isoforms have been described for this gene. [provided by RefSeq, Nov 2010] (NCBI Entrez Gene Database, 4099)

Link: https://ncbi.nlm.nih.gov/gene/4099
Set type: gene perturbation
Association: gene-gene associations by differential expression of gene A following perturbation of gene B
Measurement: gene expression by L1000 assay

Increased expression (250):
FIS1, RNF167, GPRC5A, LGALS3BP, MBOAT7, IKBKE, GNAS, SIRT3, SEMA3C, COG7, AKR1B10, ISG15, MT2A, SFTPA2, SFTPB, MGLL, LYPD1, GSDME, TNFSF10, BST2, SLC6A14, JCHAIN, SYNGR3, ANXA3, HSPH1,
PIK3CD, SOX11, MVP, MT1E, MT1HL1, OXTR, RRAS2, DDR2, PMEPA1, EIF5A, CADM1, PPP2R3A, SLPI, SST, MYH10, IFITM1, NEDD9, ARMCX2, CAMK2N1, MT1H, POU2AF1, FXYD6, LAMB3, C14orf132, CAPG,
SP110, BPIFA1, CYP4B1, PEG10, SFRP1, COL9A2, PXDN, FN1, ITGA3, DHRS2, AMIGO2, LMO3, GPC3, LRRFIP1, OXA1L, NIBAN1, MT1X, IFITM3, DKK3, AHCYL2, PKD2, RSL1D1, MT1G, NUDT9, CX3CL1,
OGN, SFTPD, FBN2, TRIP6, LITAF, SIRPA, MICAL2, FGFR1, AKR1C2, ACP5, POLDIP2, GYPC, OAS1, GPNMB, COL9A3, ARPC1B, EIF3F, GLS, CDKN1A, AUTS2, HSPA8, PDZD2, ZYX, MDK, SCGB1A1,
MICAL1, CD70, PLK2, CLNS1A, CD151, OSBPL2, FILIP1L, RRAGA, FOSB, MPZL2, CUX1, NKX2-1, PLIN3, TNFRSF12A, GOLGA3, TGM2, BLTP2, RGS1, UGP2, TRIM22, EIF5B, RRP12, SLC16A2, LTA4H, KRT81,
PAK1, TP53I3, BFAR, WARS1, NBEAL2, UGT2B17, C1orf54, IFI16, BMP2, CD74, CRYBG1, LAMC2, SUPT5H, MYL9, STAP2, A2M, RHBDF1, LOXL2, TGFA, NADSYN1, ABCC3, TIGAR, EPRS1, ABCC1, PHLDA3,
ZDHHC7, IFITM2, USP47, MOXD1, PADI2, ARPC1A, AMPH, SFTPC, COL2A1, STAT3, BLNK, ZMAT3, MPHOSPH8, CRABP1, RRBP1, AMPD3, ARHGAP17, SV2A, AHCY, PARN, KRT18, CEACAM7, CDH2, PKD1P1, C1QL1,
SLC35E3, IFI27, L1CAM, TAGLN2, SPRED2, SH3TC1, NPIPB3, FXYD5, ZNF91, NETO2, TFPI2, MDH2, ATP6V1D, SAMD4A, MS4A12, SOD3, SEMA3B, NRXN3, SND1, SCNN1A, TNFSF13, UCHL1, P4HA2, FHL1, LRRC17,
RAB15, FGFBP1, DENND2B, ATIC, SLC67A1, ADGRE5, PPFIBP2, RUFY2, TNS1, CCNG1, AVPI1, PRSS8, MALL, CNN1, PHLDA2, WNT5B, TNNC1, CCND1, PSG5, CHRNA9, LAMA3, AKAP9, DIPK1A, H2BC5, SARS1,
CNTN1, GSPT1, LY96, NID1, PRMT1, ARHGAP44, ACAA1, CD27, ARHGEF5, MSL1, GFUS, CHPF2, ATP9A, CSRP1, UBAP2, CPE, CDH13, THNSL2, ACSL3, PAPSS2, ARMCX1, MXRA7, STK10, NCKAP1L, PRB3

Decreased expression (249):
MAP7, HS2ST1, S100A8, VCAM1, KRT19, CXCL14, HOXC6, ZBTB18, SCGB1D2, ZDHHC6, PDZK1, TMEM176B, LTF, CDC20, MMP1, TDO2, SCGB2A2, MFHAS1, SLC27A2, HS3ST1, TMPRSS4, CLU, PTP4A2, CXCL3, PDGFRA,
TCN1, ADAM28, CRIP1, S100A9, SORD, ITGB3BP, NUSAP1, RAPSN, TOX3, MARCKSL1, TNFAIP6, CHIC2, CDCA4, ANGPT1, ID4, HMGB2, NQO2, GAS1, F13A1, RCAN1, TFF3, TMEM158, AEBP1, ACSL5, TPSAB1,
SCRG1, LGR5, ABCD3, NPR3, EHF, HOXB6, ADD3, BEX1, CXCL5, ESR1, PRC1, RBBP8, TFF1, HOXB7, LEPR, PIR, SLC39A8, RIDA, TBC1D31, PPM1H, GRB14, PRKD3, S100A12, TMEM14A, SLC1A1,
PTER, CHST2, SOX9, MFAP3L, SELENOP, CSRP3, PPP3CA, DRC9, COPS7A, NAT1, NUP62CL, CDH11, PRKACB, PHF10, CPA3, RHOB, COL11A1, CYP39A1, CDC7, ADIRF, SLC14A1, RESF1, TEX30, DCN, KLK6,
SCGB2A1, POLE2, TGFBR3, POLG2, MRPS30, TGIF1, DCK, IMPA2, VNN1, KRT23, PERP, S100A4, BMI1, TXNIP, BTG1, XPO7, FGFR3, NBPF10, HSF2, SSX2IP, TIPIN, PPA2, ACYP1, PROM1, KHDRBS3,
SELENOF, RPA3, ZNF586, RNASE2, PLSCR4, SLC39A6, GATM, CD14, ANP32E, HMGN4, LUM, EFHD1, MYB, INSIG1, ECI2, MELK, HSD11B1, MAP3K5, GFAP, TMEM176A, PSD3, MPC2, COMP, MACROD1, PAPSS1,
SERPINE2, TOB1, ST18, TMEM38B, CSTA, SLC30A1, TMSB15A, NAV3, FAM169A, FST, DDX39A, CST1, MRPL42, TYMS, HMGN5, SERPINF1, TAF9B, UAP1, MBL2, PTPRZ1, PLEKHF2, CBX1, TSPAN13, IGFBP4, FAR2,
CYP26B1, PMP22, TMEM267, FERMT1, PELI2, SLC39A14, LMAN1, NFATC3, TPD52L1, TPPP3, ENPP4, AGR2, EMP3, PMP2, PRDX4, CTBP2, DDAH1, PDCD2, TXLNA, PRIM1, STMN1, LYZ, NUDT3, VRK1, NEAT1,
BUB3, FJX1, SMYD3, PBK, CLDND1, BRD2, SAMSN1, PTGDS, RLIG1, PLAAT3, SLCO1B3, FBXO5, SAP30, PKP2, CXCL11, CTSK, PDLIM3, CHI3L1, CXCL9, FBXO3, HSPA13, DKFZP586I1420, ZCCHC10, CHN2, ALG6,
GNG11, CPS1, RBBP4, KRAS, CCL19, PEX7, SLC5A6, MAN1A1, BCCIP, COIL, MRPL13, CXCL10, IVNS1ABP, CST4, ABHD10, MAD2L1, NDC80, FLOT1, CDK1, SLC1A3, RNF19B, ATP8B4, PLPP3, CCNG2
